Gene set: CPC015 A375 6H-erythrosine sodium-10.0
Species: Homo sapiens
Database: Enrichr library LINCS L1000 Chem Pert
Set type: genes differentially expressed after treatment with a drug or compound
Resource: https://clue.io/

Up-regulated or higher (41):
- MYBL2 (MYB proto-oncogene like 2)
- CLU (clusterin)
- ATP6V0E1 (ATPase H+ transporting V0 subunit e1)
- KLHL26 (kelch like family member 26)
- KAZALD1 (Kazal type serine peptidase inhibitor domain 1)
- AMOT (angiomotin)
- RECK (reversion inducing cysteine rich protein with kazal motifs)
- LOC100508797
- EPOR (erythropoietin receptor)
- ACKR4 (atypical chemokine receptor 4)
- FAM120A (family with sequence similarity 120 member A)
- ADCY9 (adenylate cyclase 9)
- ACVR1B (activin A receptor type 1B)
- OGDH (oxoglutarate dehydrogenase)
- CDKN1C (cyclin dependent kinase inhibitor 1C)
- CLCN7 (Cl-/H+ antiporter 7)
- IDUA (alpha-L-iduronidase)
- DMWD (DM1 locus, WD repeat containing)
- XK (X-linked Kx blood group antigen, Kell and VPS13A binding protein)
- CBFA2T2 (CBFA2/RUNX1 partner transcriptional co-repressor 2)
- ERG (ETS transcription factor ERG)
- NRG1 (neuregulin 1)
- ALDH3A2 (aldehyde dehydrogenase 3 family member A2)
- RBPJ (recombination signal binding protein for immunoglobulin kappa J region)
- PRRC2C (proline rich coiled-coil 2C)
- ADAMTS9 (ADAM metallopeptidase with thrombospondin type 1 motif 9)
- ATP2B3 (ATPase plasma membrane Ca2+ transporting 3)
- IGHM (immunoglobulin heavy constant mu)
- ADCYAP1 (adenylate cyclase activating polypeptide 1)
- HEATR1 (HEAT repeat containing 1)
- EPB41L2 (erythrocyte membrane protein band 4.1 like 2)
- CRBN (cereblon)
- CDK16 (cyclin dependent kinase 16)
- DDX19A (DEAD-box helicase 19A)
- AASS (aminoadipate-semialdehyde synthase)
- DKFZP434A062 (uncharacterized LOC26102)
- CDK18 (cyclin dependent kinase 18)
- TEX10 (testis expressed 10)
- APBA1 (amyloid beta precursor protein binding family A member 1)
- CHCHD7 (coiled-coil-helix-coiled-coil-helix domain containing 7)
- KCTD12 (potassium channel tetramerization domain containing 12)

Down-regulated or lower (44):
ARHGAP6 DNAH3 EGFR ENPP1 CGRRF1 DISC1 APOL3 COL4A4 STUM ADCY2 CLTA COX6A1 COL4A3 COPZ2 NRIP1 AQP1 ELP5 EFNB1 CEND1 CALM1 ALDH6A1 CTSS KANSL1L EP400 CIZ1
ZNF79 RALBP1 APOL5 FUT3 CHPF2 CES1 BATF EOGT DLD UBE3C NPR2 HUWE1 EPB41L1 CHN2 BNC2 EPS8L2 EIF6 ARHGAP28 GPC4
